# CEP-37440

Organism: Homo sapiens
Source: Enrichr library LINCS L1000 Chem Pert Consensus Sigs
Set type: genes differentially expressed after treatment with a drug or compound
Resource: https://maayanlab.cloud/sigcom-lincs/#/Download

Up-regulated or higher (247):
A2M ABCA8 ABCC3 ABLIM1 ACSL1 ADH1B AGTR1 AHNAK AHR ALCAM ANXA4 APOD ARGLU1 ARHGAP29 ARMCX1 ASS1 ATP5MC2 ATP8A1 ATP9A ATRX AZGP1 BBX BEX1 BEX3 BNIP3L
BPTF BTG1 C1RL C2CD5 CALCOCO1 CAMK2N1 CASD1 CCN1 CCNG2 CD81 CDIPT CDK19 CDK5RAP3 CDKN1B CFDP1 CHI3L1 CHRDL1 COLEC12 CP CREBL2 CSAD CST1 CTBP2 CTSK CUTA
CXCL12 CXCL14 DAAM1 DAB2 DCAF8 DCN DDAH1 DDX17 DPYD DPYSL3 DUSP4 DUSP6 EFNA1 EIF2D EIF3L EIF4B ERBB2 ERBB3 EXT1 FANCL FBP1 FDPS FN1 FOXN3 FOXO4
FRAT1 FSTL1 GAS1 GOLGA8H GPNMB GPR137B GPX4 GRAMD1C GRN GSDMB GSPT2 GUSB HBP1 HDAC6 HMG20B HMGCS1 HNMT HNRNPA1 HOPX HSD17B11 HSD17B2 IFI16 IFI6 IFITM1 IFITM2
IGBP1 IGF1R IGFBP4 IL20RA IMPDH2 INSIG1 IRS2 ITGB5 JMJD1C KCNJ2 KDM3A KDM5D KDR KLHDC2 KRT23 LAMA4 LBH LDB2 LEPR LEPROT LETMD1 LGALS3BP LONP2 LXN LY6E
MACF1 MAN1C1 MAP3K5 MARCKS MARCKSL1 ME3 MELK MGLL MINDY1 MLPH MMP7 MPDZ MTMR11 MTUS1 NAP1L1 NAV2 NBR1 NEK9 NOP53 NOTCH2NLA OGT OPHN1 OPN3 ORAI3 OXA1L
OXTR PAN2 PCMTD2 PDGFD PDGFRA PHIP PIEZO2 PIK3IP1 PIP PLEKHA5 PLIN2 PLPP2 PLPP3 PLSCR4 PPOX PRKAR1A PTGIS R3HDM2 RAB13 RAP1GAP RAPGEF5 RASA1 RBM8A RCBTB2 RGL1
RGL2 RGS5 RHOBTB3 RIN2 RNASET2 RNF128 RPS6KA2 RTN2 SCD SCGB2A2 SEC14L1 SERINC5 SGK1 SH3BGRL SLC2A10 SLC35E2B SLC4A4 SLC67A1 SNX1 SORBS2 SORL1 SOS2 SOX4 SPARC SPATA20
SPG11 SPON2 SPRY1 SPRY2 SRSF5 ST6GALNAC2 STAT6 STON1 STS SWAP70 SYNE2 SYT17 TARBP1 TCF7 TCN1 TFPI THBS2 TIMM9 TLR4 TM9SF3 TMEM63A TPCN1 TPP1 TRIB2 TRIM2
TRIM44 TRIO TSC22D3 TSPO TXNIP VAT1 VAV3 VEGFA VNN1 VPS13C WASHC4 WDFY3 WDR13 WDR45 WDR6 WDTC1 WEE1 WSB1 XYLT1 ZBTB20 ZNF217 ZNF83

Down-regulated or lower (247):
NDUFAF4, CASP10, NUSAP1, PKM, FAS, OIP5, CTNNAL1, MAMLD1, PITX1, SLC25A46, HACD1, TUBB2A, MICB, MSX1, CGRRF1, MRPL12, CHORDC1, STC1, ALDOA, HLA-DQA1, GCLM, CLU, TPX2, PI3, COPS3,
GRPEL1, PDCD10, JPT1, ODC1, LMO4, GINS2, HPSE, TIPIN, DNM1L, CDCA8, TXNDC9, PEX3, RAD51C, YRDC, PSMC4, KRT6A, SGCB, RHCG, PSMD12, PGC, GLRX2, MEF2C, UFD1, CDC6, POPDC3,
CYCS, PSAT1, ADI1, NCBP1, GLIPR1, UBE2S, PSMC3, CDCA3, LAP3, AURKA, CDC25A, FOSL1, FGFR3, SDF2L1, TIMM8B, NXN, PRKRA, SEC13, SNRPA1, CCNA2, PRC1, BIRC5, MYBL1, LAPTM4B, IL13RA2,
HSPD1, DENND1A, PSMD14, UCHL3, MRTO4, HSPA4L, PLK1, AKR1C3, USP15, EMC8, CDKN3, ZWILCH, MAPKAPK5, TSR1, ITM2C, ASNSD1, FKBP14, JMJD6, TUBB3, MYCBP, UBE2E3, E2F2, POLA2, PSMA2, DLX2,
TIGAR, AKR1C1, TUBG1, RPP40, GPN3, TKTL1, PIR, KRT13, AP1S1, TTLL7, MPP1, HAT1, LRRFIP2, ATG101, CEBPG, CSTA, RUVBL2, PNP, CDC20, AKR1B10, IDE, CLPB, COL4A6, TACC3, SERPINA1,
EIF5B, RANBP1, CTSZ, IDH3A, MOCS2, KRT5, PTS, VAMP8, PBK, HERC5, ATF3, MAD2L1, PNO1, IMP4, CDKN1A, SSR1, PSMD2, VBP1, SLC7A5, S100A2, SH3BGR, CORO1C, MICAL2, AKR1C2, EIF3J,
PSME4, IFI30, RRS1, ELL2, PSMD1, CIAO1, HSPA14, SRPRB, MALL, NAT1, BTG3, ODF2, ELP5, SERPINE2, ATG5, CA2, BAG2, CKB, PSMA4, ITGAE, KLRB1, TMEM50B, ITGA6, GCH1, PSMA6,
STIMATE, GATA2, CCR2, MYBL2, COMMD8, FAM216A, ORC6, CCNE1, MAL, ALOX5, HBD, PSMD11, NCLN, RAB5IF, ID1, GOLT1B, CLTB, UCHL1, TPRKB, TCL1A, DUSP14, MLF1, JCHAIN, DEF8, ARPC5L,
HSPB8, RRP15, ADRM1, EIF4A3, PSMC6, WTAP, MOB4, HIGD1A, GTF2A2, CKS2, WDR1, COQ2, NOP16, GFAP, ORC2, PTTG1, SRM, MRPL42, TMEM70, PFN2, KPNA2, PSMD6, PTP4A1, POLE3, ASNS,
SLN, HSPH1, PPP1R3C, CCNB2, PRMT1, KPNA4, SAR1B, CAP2, TYMS, SHCBP1, BUD23, SELENOT, AGT, CNOT4, ZC3H15, PPIF, POLR2D, LTF, MRPS12, COPS4, BAG3, S100A8
